Set: CPC012 SKB 24H-vu0418946-2-10.0
Species: Homo sapiens
Database: Enrichr library LINCS L1000 Chem Pert
Set type: genes differentially expressed after treatment with a drug or compound
Resource: https://clue.io/

Up-regulated or higher (82):
- ABCD3 (ATP binding cassette subfamily D member 3)
- ACTN2 (actinin alpha 2)
- ADAMTS8 (ADAM metallopeptidase with thrombospondin type 1 motif 8)
- ADH5 (alcohol dehydrogenase 5 (class III), chi polypeptide)
- ADI1 (acireductone dioxygenase 1)
- AK2 (adenylate kinase 2)
- ALDH9A1 (aldehyde dehydrogenase 9 family member A1)
- ALDOA (aldolase, fructose-bisphosphate A)
- ALG8 (ALG8 alpha-1,3-glucosyltransferase)
- ANKRD26 (ankyrin repeat domain 26)
- APAF1 (apoptotic peptidase activating factor 1)
- APC2 (APC regulator of Wnt signaling pathway 2)
- APEH (acylaminoacyl-peptide hydrolase)
- APMAP (adipocyte plasma membrane associated protein)
- ARHGAP19 (Rho GTPase activating protein 19)
- ARHGAP22 (Rho GTPase activating protein 22)
- ARHGAP35 (Rho GTPase activating protein 35)
- ARHGEF3 (Rho guanine nucleotide exchange factor 3)
- ARHGEF6 (Rac/Cdc42 guanine nucleotide exchange factor 6)
- ASGR1 (asialoglycoprotein receptor 1)
- ASMTL (acetylserotonin O-methyltransferase like)
- BEX4 (brain expressed X-linked 4)
- BIRC2 (baculoviral IAP repeat containing 2)
- BNIP3 (BCL2 interacting protein 3)
- BRF2 (BRF2 general transcription factor IIIB subunit)
- C5 (complement C5)
- CA12 (carbonic anhydrase 12)
- CCNB2 (cyclin B2)
- CDC42EP1 (CDC42 effector protein 1)
- CHRNA9 (cholinergic receptor nicotinic alpha 9 subunit)
- CLCNKB (chloride voltage-gated channel Kb)
- CLEC1B (C-type lectin domain family 1 member B)
- CLN5 (CLN5 lysosomal BMP synthase)
- CROCC (ciliary rootlet coiled-coil, rootletin)
- DCTN5 (dynactin subunit 5)
- DEFB1 (defensin beta 1)
- DPYSL4 (dihydropyrimidinase like 4)
- EDDM3B (epididymal protein 3B)
- EEIG1 (estrogen-induced osteoclastogenesis regulator 1)
- ESR1 (estrogen receptor 1)
- FAIM (Fas apoptotic inhibitory molecule)
- FAM149B1 (family with sequence similarity 149 member B1)
- FCER1G (Fc epsilon receptor Ig)
- FLJ42627 (uncharacterized LOC645644)
- GHR (growth hormone receptor)
- GOLGA1 (golgin A1)
- GRN (granulin precursor)
- GTF2H3 (general transcription factor IIH subunit 3)
- GYPA (glycophorin A (MNS blood group))
- HERC6 (HECT and RLD domain containing E3 ubiquitin protein ligase family member 6)
- HLF (HLF transcription factor, PAR bZIP family member)
- HSPA13 (heat shock protein family A (Hsp70) member 13)
- HUNK (hormonally up-regulated Neu-associated kinase)
- ITGA4 (integrin subunit alpha 4)
- KALRN (kalirin RhoGEF kinase)
- KCNJ3 (potassium inwardly rectifying channel subfamily J member 3)
- KCNK7 (potassium two pore domain channel subfamily K member 7)
- KLHL21 (kelch like family member 21)
- MROH9 (maestro heat like repeat family member 9)
- MRPL12 (mitochondrial ribosomal protein L12)
- MTCL1 (microtubule crosslinking factor 1)
- MVB12B (multivesicular body subunit 12B)
- NKAPD1 (NKAP domain containing 1)
- NR2F6 (nuclear receptor subfamily 2 group F member 6)
- PAX4 (paired box 4)
- PLCE1 (phospholipase C epsilon 1)
- PNLIPRP2 (pancreatic lipase related protein 2 (gene/pseudogene))
- PODNL1 (podocan like 1)
- PRL (prolactin)
- PSIP1 (PC4 and SRSF1 interacting protein 1)
- PSMB8 (proteasome 20S subunit beta 8)
- PTK2B (protein tyrosine kinase 2 beta)
- RRP8 (ribosomal RNA processing 8)
- SLC2A6 (solute carrier family 2 member 6)
- SMYD3 (SET and MYND domain containing 3)
- ST3GAL6 (ST3 beta-galactoside alpha-2,3-sialyltransferase 6)
- STIMATE (STIM activating enhancer)
- TCP11L1 (t-complex 11 like 1)
- TUBB6 (tubulin beta 6 class V)
- UGT8 (UDP glycosyltransferase 8)
- VIPAS39 (VPS33B interacting protein, apical-basolateral polarity regulator, spe-39 homolog)
- ZNF589 (zinc finger protein 589)

Down-regulated or lower (41):
- ABCC8 (ATP binding cassette subfamily C member 8)
- ACO2 (aconitase 2)
- ACOX3 (acyl-CoA oxidase 3, pristanoyl)
- ADARB1 (adenosine deaminase RNA specific B1)
- ADO (2-aminoethanethiol dioxygenase)
- APRT (adenine phosphoribosyltransferase)
- ATP8A1 (ATPase phospholipid transporting 8A1)
- ATXN2L (ataxin 2 like)
- B9D2 (B9 domain containing 2)
- BAD (BCL2 associated agonist of cell death)
- BLK (BLK proto-oncogene, Src family tyrosine kinase)
- CAPNS1 (calpain small subunit 1)
- CAPRIN1 (cell cycle associated protein 1)
- CCDC81 (coiled-coil domain containing 81)
- CCL5 (C-C motif chemokine ligand 5)
- CD63 (CD63 molecule)
- CHL1 (cell adhesion molecule L1 like)
- CHRNA4 (cholinergic receptor nicotinic alpha 4 subunit)
- CLIC4 (CLIC family member 4)
- COPE (coat protein complex I subunit epsilon)
- CRYZ (crystallin zeta)
- DBP (D-box binding PAR bZIP transcription factor)
- DIMT1 (DIM1 rRNA methyltransferase and ribosome maturation factor)
- FZR1 (fizzy and cell division cycle 20 related 1)
- GABRR2 (gamma-aminobutyric acid type A receptor subunit rho2)
- GDPD5 (glycerophosphodiester phosphodiesterase domain containing 5)
- GFI1B (growth factor independent 1B transcriptional repressor)
- HAX1 (HCLS1 associated protein X-1)
- IREB2 (iron responsive element binding protein 2)
- LILRB3 (leukocyte immunoglobulin like receptor B3)
- LINC03124 (long independently transcribed non-coding RNA 3124)
- LOX (lysyl oxidase)
- MTF2 (metal response element binding transcription factor 2)
- NOS2 (nitric oxide synthase 2)
- NUP133 (nucleoporin 133)
- PBX1 (PBX homeobox 1)
- PIGB (phosphatidylinositol glycan anchor biosynthesis class B)
- PMEPA1 (prostate transmembrane protein, androgen induced 1)
- SSBP2 (single stranded DNA binding protein 2)
- ST8SIA3 (ST8 alpha-N-acetyl-neuraminide alpha-2,8-sialyltransferase 3)
- STAT3 (signal transducer and activator of transcription 3)
